Organism: Homo sapiens
Source: Harmonizome dataset CMAP Signatures of Differentially Expressed Genes for Small Molecules
Set type: small molecule perturbation
Association: gene-small molecule associations by differential expression of gene following small molecule perturbation
Measurement: gene expression by microarray

Increased expression (99):
SETD1A, HAP1, TAGLN3, GALNT14, PLA2G6, MVD, MASP2, MYL10, PCDHGB5, PHF20L1, IDH2, CCDC85C, POPDC2, GNMT, PRKCA, AP4S1, KANK3, WIZ, SIDT2, CRHR2, CASP1, SPACA9, COL1A1, RPRM, FYB1,
ZNF440, PTGDS, RAB26, CELA2A, CCL21, ZFP2, IL11, PDGFB, AGXT, PEX3, CLTC, RPL23AP32, ARTN, LILRA1, CACNA1G, ADCY6, CDK3, MILR1, GAL, GKN1, GREB1L, ELOVL5, ARR3, FGF18, DDX11,
TAPBP, SCN10A, GREB1, F2RL2, S100A5, TTLL5, LCOR, GAS7, FLRT2, HIC2, GRIA3, MEG3, NPY2R, P2RX1, EYA4, PRSS12, DIMT1, TRMT44, COL4A3, LOC100131510, TCF7, HNMT, ZNF358, SYCP2, DGCR5,
ARHGAP26, KCNA3, BTBD8, TNFSF9, DVL3, DPF3, IFT70A, SGK2, FABP3, TTC9, TBX1, IBA57, SRD5A2, DNAI2, ADGRF5, ADGRG1, MUC4, SPARC, ZNF467, HES2, CD7, SYNDIG1, CLEC11A, PCDH11Y

Decreased expression (98):
- ALDH3B1 (aldehyde dehydrogenase 3 family member B1)
- ZNF208 (zinc finger protein 208)
- KRT20 (keratin 20)
- H1-3 (H1.3 linker histone, cluster member)
- KLF2 (KLF transcription factor 2)
- HOOK1 (hook microtubule tethering protein 1)
- NOL12 (nucleolar protein 12)
- OR1G1 (olfactory receptor family 1 subfamily G member 1)
- ASTN1 (astrotactin 1)
- EGF (epidermal growth factor)
- CPNE7 (copine 7)
- RGCC (regulator of cell cycle)
- FAT4 (FAT atypical cadherin 4)
- DFFB (DNA fragmentation factor subunit beta)
- LMAN1 (lectin, mannose binding 1)
- IFT140 (intraflagellar transport 140)
- ZNF137P (zinc finger protein 137, pseudogene)
- ACTR8 (actin related protein 8)
- ZNF286A (zinc finger protein 286A)
- CLUHP3 (CLUH pseudogene 3)
- PLEKHA6 (pleckstrin homology domain containing A6)
- ZSCAN2 (zinc finger and SCAN domain containing 2)
- LIG4 (DNA ligase 4)
- RGS17 (regulator of G protein signaling 17)
- ABCG2 (ATP binding cassette subfamily G member 2 (JR blood group))
- OSMR (oncostatin M receptor)
- PLD3 (phospholipase D family member 3)
- IQSEC2 (IQ motif and Sec7 domain ArfGEF 2)
- MACF1 (microtubule actin crosslinking factor 1)
- DCUN1D2 (defective in cullin neddylation 1 domain containing 2)
- H1-6 (H1.6 linker histone, cluster member)
- FILIP1L (filamin A interacting protein 1 like)
- EMSY (EMSY transcriptional repressor, BRCA2 interacting)
- MAP3K20 (mitogen-activated protein kinase kinase kinase 20)
- FBXW7 (F-box and WD repeat domain containing 7)
- ABCB8 (ATP binding cassette subfamily B member 8)
- RNF39 (ring finger protein 39)
- PIK3R2 (phosphoinositide-3-kinase regulatory subunit 2)
- TUBB2B (tubulin beta 2B class IIb)
- TMEM209 (transmembrane protein 209)
- KIRREL1 (kirre like nephrin family adhesion molecule 1)
- NUDT13 (nudix hydrolase 13)
- VPS35L (VPS35 endosomal protein sorting factor like)
- RAB27B (RAB27B, member RAS oncogene family)
- PLXNB3 (plexin B3)
- IL15RA (interleukin 15 receptor subunit alpha)
- GPR176 (G protein-coupled receptor 176)
- TAF15 (TATA-box binding protein associated factor 15)
- PECR (peroxisomal trans-2-enoyl-CoA reductase)
- GTF2I (general transcription factor IIi)
- SYTL2 (synaptotagmin like 2)
- H2AC17 (H2A clustered histone 17)
- PDK4 (pyruvate dehydrogenase kinase 4)
- PALM (paralemmin)
- MRPL44 (mitochondrial ribosomal protein L44)
- RAPGEFL1 (Rap guanine nucleotide exchange factor like 1)
- DDX60 (DExD/H-box helicase 60)
- TSPAN2 (tetraspanin 2)
- CCT6B (chaperonin containing TCP1 subunit 6B)
- KRT33A (keratin 33A)
- PLAC8 (placenta associated 8)
- EHF (ETS homologous factor)
- OLFM4 (olfactomedin 4)
- ARMC6 (armadillo repeat containing 6)
- PDZK1 (PDZ domain containing 1)
- BRIP1 (BRCA1 interacting DNA helicase 1)
- P2RY6 (pyrimidinergic receptor P2Y6)
- PCOLCE (procollagen C-endopeptidase enhancer)
- MAGEF1 (MAGE family member F1)
- PDE8B (phosphodiesterase 8B)
- ASAP1-IT1 (ASAP1 intronic transcript 1)
- MBTPS2 (membrane bound transcription factor peptidase, site 2)
- ARRB2 (arrestin beta 2)
- ANKFY1 (ankyrin repeat and FYVE domain containing 1)
- ZNF197 (zinc finger protein 197)
- WDR91 (WD repeat domain 91)
- ERN2 (endoplasmic reticulum to nucleus signaling 2)
- RUSC2 (RUN and SH3 domain containing 2)
- CLDN14 (claudin 14)
- PCSK7 (proprotein convertase subtilisin/kexin type 7)
- PWAR5 (Prader Willi/Angelman region RNA 5)
- EFNA3 (ephrin A3)
- ANKRD2 (ankyrin repeat domain 2)
- CNR2 (cannabinoid receptor 2)
- CISH (cytokine inducible SH2 containing protein)
- ELP3 (elongator acetyltransferase complex subunit 3)
- CTSO (cathepsin O)
- GPRASP1 (G protein-coupled receptor associated sorting protein 1)
- KDM5C (lysine demethylase 5C)
- YY2 (YY2 transcription factor)
- NTF3 (neurotrophin 3)
- EYA3 (EYA transcriptional coactivator and phosphatase 3)
- H2BC11 (H2B clustered histone 11)
- PER3 (period circadian regulator 3)
- TGFB3 (transforming growth factor beta 3)
- DENND2D (DENN domain containing 2D)
- CNNM4 (cyclin and CBS domain divalent metal cation transport mediator 4)
- CASP5 (caspase 5)

Gene list: hymecromone-4623
